# GSE195568 3 V 4 PALBOCICLIB HUMAN

Organism: Homo sapiens
Source: Enrichr library RummaGEO DrugPerturbations 2025
Set type: genes differentially expressed after treatment with a drug or compound
Resource: https://rummageo.com/

Up-regulated or higher (363):
SLC6A12 DLX3 CHST15 ZNF844 SAMD14 ADM2 CEP55 TSHZ3 DBNDD2 ADRA1B ACCS APLN RIN3 P4HA1 SSH3 GPX3 F2RL2 ABTB2 GADD45G CAMK4 TLE3 MYH9 KATNA1 TNFRSF21 EFR3B
MID2 SLC2A6 ACADS C3 CHST1 MAP3K9 CILP2 DCLK1 GPC4 JUP P4HA2 LRTM3 RTL5 TPM1 NAV1 PGM1 TMEM178B ZNF429 SLC25A37 HPCAL4 STIM1 CCNA1 DHCR24 SLC2A8 MNMIP1
MSX2 AUTS2 NDRG1 SGCD ACAA2 TRIM36 EPB41L4A ZNF714 PGAM4 IGFBP7 GABRB3 TSPAN18 PCDH7 DEGS1 IGFBP3 VLDLR HLTF SLC44A2 SEMA3F WNT9A SERPINE2 DAG1 HM13 RAB3D PPP1R3C
CPVL SUN2 KIF26B RNF144A CHST2 MELTF VPS18 R3HCC1L LDHA ITGB5 TRPM5 PPP2R2C CPEB1 ALPK2 CPPED1 ANKRD1 FBLN7 KCNA2 ZNF431 GFPT1 ZNF85 HSPB8 ZNF43 SLIT3 SLC38A1
ACVR1C ADRA2B TGFA ZNF730 MICAL2 CEP15 JCAD LGR4 CXCR5 ZNF701 PLXNA2 NRXN3 ARHGAP1 GLS2 KIAA0930 NEURL1B TP53I11 HRNR PTPMT1 SLC25A23 TMEM127 MUC6 YWHAH EVPL TTC9
MAP1B CYB561 LIMS2 ZDHHC11 SH2D4B CSF2RB PNMA2 CDK5RAP2 DOK5 EZR MICOS10-NBL1 RHOB SLC39A7 AREG EDA SERINC2 COL4A2 THBS1 CTRB2 TMEM245 PCDHAC2 SMIM10 SULF2 ZNF503 MPZL1
GNGT2 FBN1 SPTBN5 PLCB4 SLC25A45 PAX6 TRIOBP NUDT12 PRR15 DGCR2 SLC16A8 RORA ARHGAP40 PAPLN ATOSB PICK1 ZNF486 STK32B TNFSF10 RASSF7 ECM1 SFTPA2 SH3TC2 STYK1 FLNB
SEC24A KIF20B MRC2 ESPN EPB41L3 MAF ARSD COL4A1 CHST3 ZNF738 SPATC1L SHISAL1 SLC17A8 PFKFB2 GOLGA6B EFCAB8 TMEM47 AK4 MRC1 CELF2 ITIH3 MUC3B RTN4R EPDR1 C1orf122
GINM1 SOX3 INTS6L TMOD1 PRICKLE2 B4GALT5 GPR107 L1CAM PCYT2 SLC9C2 RASGRP3 S100A10 SDC2 DGKG RAB14 KRT19 TBC1D20 PRSS35 ABCD1 FZD4 CFH SPECC1 ADAMTS15 PVALEF TENM4
CARD11 TMEM198 C19orf33 NAP1L3 AFAP1L2 GPC5 TMEM87B PLXDC2 WNT3 RAB6B IHH SORCS2 VSTM4 FNDC7 ADCY8 P2RY2 KLF6 PCDH1 F11R ZNF320 RGPD2 SLC5A11 PMEPA1 PTK6 ABLIM1
AP1S3 CCDC9B UNC5B ABI3 TIMP4 BAIAP2L2 C22orf23 DPYSL2 KCNK13 CRACDL CIART SOD3 NSG1 BTC RTL8B ECE1 TMSB15B FRY KLHL36 TCHH TLDC2 TOX4 ARL6IP1 A4GALT EBF3
BCL9L COL22A1 ZFP3 PEDS1 ST3GAL1 KCNIP3 PCDH10 ZNF469 CD82 ESPNL NXN MARCHF3 TXLNA CCN4 TM9SF3 MALL MGAT4A STBD1 SCARA3 TIAM2 MAFB MUC16 INHBB LARGE1 GRAMD2B
SLC38A10 LRRC15 NXPE3 APOL2 WNT5B SLC10A3 ACTRT3 TMEM132A ASS1 GSTM3 SLC45A2 ZNF626 TESMIN CREG1 GRIP2 ADPRH ADAMTS2 SAA2 CHD6 MGST1 TP53I3 SEMA4B SNX29 MN1 LPCAT1
MICALL1 NCAM1 PTGER3 ASTN1 SIRPA FXYD1 NLGN1 GCNT4 GBX2 RNF150 SPAG16 ZNF93 ICOSLG TPPP COL21A1 GPR156 PLPP4 MEGF9 PLOD1 MUC13 PYROXD2 LMF2 ADAM10 SLC25A18 NEDD9
SPON1 RCAN2 TBC1D9 DPP4 TPBG NAAA UCP2 PRDM6 SPTBN1 CCN3 ZBTB46 TUBB4B CYRIA

Down-regulated or lower (358):
AADAC, AADACL2, AASS, ABCA10, ABCE1, ABRAXAS1, ACP6, ADAM11, ADAM22, ADAT2, ADGRE1, AFG2A, AJUBA, AKTIP, ALDH6A1, AMN1, ANGEL1, ANKRD30A, ANKRD7, ANXA10, APEX1, ARC, ARL14, ASB13, ATG14,
ATG4C, ATXN7L2, B9D1, BAZ1A, BBS2, BCAT2, BCHE, BEX2, BEX3, BGN, BLK, BLMH, BMP2K, BMPR1B, BRD7, BZW2, C14orf93, C17orf75, C4BPB, CACNG6, CACNG8, CADM4, CAMKV, CCDC102A, CCDC106,
CCDC181, CCDC184, CCDC8, CCDC88C, CCNB1IP1, CDK20, CDKN2A, CFAP263, CFAP54, CFAP69, CFAP97, CFI, CGREF1, CHD9, CIPC, CITED4, CLDN11, CNOT1, CNTLN, COCH, COG8, COL3A1, COX16, CPA4, CPED1,
CPNE2, CPSF2, CPXM1, CRISP3, CROCC2, CRYBG1, CTAGE6, CXXC4, DDX19B, DDX28, DENND11, DHODH, DHX38, DIO2, DISC1, DLL3, DNAJC15, DOCK6, DPYSL3, DUS2, DUSP2, E2F4, EBI3, EBPL, EEF1A1,
EFNB3, EIF4A1, EIF4B, EML5, ENAM, ENPP1, EPHB6, ERI1, ETF1, ETV1, EVI2A, EXOSC9, FAM131B, FAM161A, FAM229B, FBL, FBXL13, FBXO16, FCSK, FDCSP, FDFT1, FES, FGF20, FHIP1A, FKBP7,
FMN1, FOXB1, FOXD3, FOXG1, FRAS1, FRRS1, FSD1, FTL, FTO, FUZ, FZD9, GALP, GATB, GEMIN5, GIMAP2, GLI3, GPHN, GPR132, GSTZ1, GTPBP6, H3C7, H4C15, HAND2, HERC4, HES7,
HFM1, HHEX, HMGA1, HNRNPA1, HOMEZ, HOXA4, HOXA6, HOXA9, HOXC13, HOXD9, HSD17B1, HTR1B, HYDIN, IFT56, IL18R1, IL1RAPL2, IL31RA, IL4I1, INSIG1, IPO4, IRAK1BP1, ITGA7, KARS1, KCNE1, KCNJ4,
KLF14, KYNU, LDB2, LILRA6, LIX1, LRBA, LRFN5, LRIG3, LTBP4, MACROD1, MAGEB2, MAML3, MAPK15, MATK, MECOM, METTL17, MLKL, MMP12, MMP19, MOCS1, MRPL42, MSL3B, MSRB1, MUSK, MYC,
NAE1, NAF1, NAGS, NEGR1, NEK5, NEK9, NEMF, NETO1, NIP7, NIPAL4, NIPSNAP2, NMT2, NOA1, NOB1, NOTCH3, NOVA1, NOVA2, NPAS1, NPM1, NPTX1, NUDT2, NUDT21, NUDT6, NUP93, OPRL1,
OR2AK2, OXA1L, PABPN1, PAICS, PAWR, PAX9, PBX1, PCDH10, PCDH15, PCDHA6, PCDHB5, PCDHGB1, PCOLCE, PCSK6, PDP2, PFAS, PHB2, PIK3CG, PITX2, PKN2, PLA2G3, PLA2G4A, PLAC8, PLEKHA4, PLPP6,
PLPPR3, PLS1, PNMA6A, POLD2, POLR1F, POU4F1, PPA2, PPP1R14A, PRDM13, PRMT6, PSG8, PSIP1, PSMA3, PSME1, PTMA, PWWP3B, RADX, RALGPS2, RASA4, RASL10B, RBL2, RCL1, RFX3, RMND5A, RND2,
RPF1, RPL10A, RPL13A, RPL17-C18orf32, RPL18, RPL19, RPL22L1, RPL23, RPL26, RPL34, RPL7A, RPS16, RPS20, RPS29, RPS3A, RPS6, RPS8, RPS9, RUNX3, RUVBL1, SAMD13, SCN3A, SELL, SERF1A, SESN1,
SET, SETD6, SF3B3, SGCZ, SHC3, SKAP2, SLC16A10, SLC16A7, SLC6A15, SLC9A9, SMARCAD1, SMPDL3B, ST6GALNAC5, ST8SIA4, STOML2, SULT4A1, SUPT16H, SYMPK, SYT14, TAF4B, TAS2R45, TBC1D30, TBC1D3I, TCAF1, TCF7L2,
TEK, TFAP4, TGIF2, TGIF2-RAB5IF, THEM6, TIMM9, TLE4, TMA16, TMEM170B, TMEM229B, TMEM231, TNFRSF1B, TNFSF12-TNFSF13, TRAP1, TRIML1, TRMT5, TTC5, TTC8, TUFM, USP6NL, VPS4A, VXN, WDR17, WDR35, WDR59,
XIRP2, ZDHHC1, ZFP1, ZFP37, ZFP90, ZG16B, ZNF260, ZNF667

Study: GSE195568
